Organism: Mus musculus
Source: Enrichr library Drug Perturbations from GEO
Set type: genes differentially expressed after treatment with a drug or compound
Resource: http://www.ncbi.nlm.nih.gov/geo/

Up-regulated or higher (348):
Prss22 Sdr9c7 Scel Baiap2l1 Pkp2 BC061237 Ooep Naf1 Elf5 Myl7 Tpd52 Lce3c Timm21 Hint3 Spink5 Kyat3 Krtcap3 Bnipl Gpr179 Got1l1 Serpina1c Tmtc2 Ceacam2 Krt8 Esrrb
Folr1 Sectm1a Ly6k Ndufb11b Mdk Ppl Cgn Epgn Ccdc25 Piwil2 Fam169a Mageb16-ps1 Rdh18-ps Lad1 Or2a56 Map10 Rasef Tmem54 Prrg4 Rab25 Gldc Mmp25 Nanog Gstk1 Tbx20
Prss8 Slc6a1 Popdc3 Cldn7 Tdrd12 Tfcp2l1 Sprr2d Abcc3 Slfn3 Coxfa4l2 Nrk Zfp986 Ap1m2 Platr8 Bspry Nectin4 Plaur Vma22 Tmprss4 Krt1 Acer1 Cthrc1 Plbd1 Gdf3 Etl4
Slc5a5 Radx Zfp980 Enpp2 Llgl2 Klk6 2610524H06Rik Klf5 Aldh3b2 Prss50 Rsph4a Klk8 Csrnp3 Spns2 Rex2 Aldh1a3 Elmod1 Plk3 Itga3 Pof1b Bex1 H2-T13 4930449I24Rik Nlrc4 Cfap70
Spta1 Glrx Epn3 B3gnt7 Kbtbd6 Plac1 Cdc50b Slc44a4 C130073F10Rik Styxl2 Arl14epl Tmem45b Sox2 Klk7 Exoc3l E330020D12Rik Lgals3 Mzb1 Acp5 Arg1 Pirt Acp7 Coxfa4l3 Tlr2 Rhox9
Adgrg1 Slc20a1 Atp1b1 Cox7a1 Cer1 Akr1c13 Cybb As3mt Lefty1 Dppa4 Crybg2 Dnmt3l Or10x4 Inpp5d Gpx2 Hpdl Krtdap Alox12b Apoe Il7 Asprv1 Slc9a7 Kng2 Clec2i Nme5
Dscc1 Snord82 Tacstd2 Gstp2 Gpa33 Aloxe3 Bglap2 Epcam Slc6a14 Mylpf Rab15 Zfp985 Itgb6 Hat1 Or5l13 Nxf7 Alox5ap Trap1a Csf1r Clec4a1 Efhb H60b Rhox6 Or13p3 Or3a1c
Krt18 Lrrc9 Cxcl16 Tmc3 Eif2s2 Ier3 Arhgap27 Zfp42 Gnpnat1 Cers3 Utf1 Wfdc15a Klk11 Krt17 Celf3 Esrp2 Gsdma Morc1 Or5b21 Crct1 Atp8b1 Nsg2 Cdh1 Rassf9 Tmprss12
Krtap19-4 2310007H11Rik Lpar5 Dppa5a Sptbn2 Ifi208 Ovol1 Ccnb1ip1 Tspan1 BC021614 Slc12a8 Clec2g Qng1 Ldoc1 Cldn4 AI661453 Slc26a9 Zfp459 Klk14 Phf11d Hormad2 Sprr2h Krt7 Olfr908 Acot1
Serpina1b A530040E14Rik Gramd1b Gata2 Alox15 Slc27a2 Dimt1 AI464131 Pnma5 Slc23a1 Qpct Klk10 Gng3 Ca5b Septin1 Galnt3 Arhgap32 Cyp11a1 Stat4 Ackr5 Grhl2 Prss52 Trim29 Serpinb9e Gm904
Slc15a1 Gpnmb Nqo1 Zfp600 Csta1 Slc40a1 Rbm47 Sprr1a Rnf225 Slc38a4 Zbtb8a Mep1b Hook1 Htra4 Rpl39l Sec14l4 Ncoa3 Anxa9 Tstd2 Pglyrp1 Gm9927 M1ap Aldh3b3 Calml3 Zfp534
Ankrd45 Serpina3m Chrna9 Psme2 Ttc39a Klk13 Pecam1 Or9g4b Ina Arhgap8 Dppa2 Phyh 4930447C04Rik Lefty2 Amt B3galt2 Xlr3b Mboat1 Pigyl Nxpe3 Prom2 Ephx2 Muc1 Lsr Lncenc1
Omt2b Akr1c18 Gjb5 Scnn1a Gprasp2 Tspyl3 Ahsg Lgals9 Chi3l1 Cldn6 Inpp5a Krt80 Rdh16 Lratd1 Cdcp1 Cd274 Rpp40 Ca2 Bcl2l14 Magea5 Ano9 Gstp1 S100a14 Mrgprb2 Or51f5
Sntb1 Bex4 Dmrtc1b Erbb3 Capsl Tgm1 Epha1 Hsd17b2 Nat2 Sema7a Tasor Atf7ip2 Nipal2 Tnfrsf13c Cd38 Acsbg3 Plet1 Ccne1 Zdhhc23 Rimklb Upp1 Or12e13 Rfx2

Down-regulated or lower (252):
1700066M21Rik A130014H13Rik Loricrin Abca1 Abca5 Acat1 Acer3 Acta2 Actg2 Adam1a Adamts5 Ahnak2 AI987944 Akr1c14 Akt3 Ankrd1 Antxr1 Apcdd1 Arhgef25 Arhgef9 Aspn Axl B3gnt5 Bdh2 Boc
Cacna2d1 Calcrl Cald1 Casp12 Ccdc121rt3 Ccdc170 Ccdc80 Ccn4 Ccnd2 Ccr1l1 Cd53 Cdh11 Cdh13 Cdh2 Cdk6 Cemip Ces2g Chst3 Cnn1 Col1a2 Col5a2 Cox20 Cpne2 Csnk2a2ip Cxcl14
Cyp2d40 Cyp2j6 Cyp2s1 Ddr2 Dglucy Dkk3 Dzip1l Ece1 Efhd1 Egr2 Ehd2 Ehd3 Eif5a2 Emp3 Emx2 Eno2 Eno3 Esr1 Etv6 Evc F8 Fat4 Fbln1 Fbln2 Fbln5
Fcgrt Fibin Fndc1 Foxc1 Foxd1 Frzb Fstl1 Fut2 Fut4 Fzd3 Galnt18 Gbp9 Gdpd1 Gfra2 Gm14812 Gm3636 Gml Golim4 Gpha2 Gpr161 Gzmd Hoxc5 Hsd3b3 Id4 Ifit1
Ifit3b Ifitm6 Igf1r Igfbp7 Il1bos Il6 Inhba Iqgap2 Itga11 Itgb7 Jam3 Katnal1 Kdelr3 Kdm7a Klhdc1 Klrb1f Krtap10-10 Lfng Lipa Lix1l Lox Lpar4 Ltbp1 Ltbp3 Ly6d
Lynx1 Fez1 Maf Maoa Map2k6 Mcc Meis2 Mkx Mmp9 Mpdz Mrgpra9 Msantd1 Mt4 Mthfd1 Myb Myl9 Myom1 Nat8 Ncam1 Nmnat2 Npr2 Nrp1 Nthl1 Nuak1 Oas1f
Ogn Or4c115 Or52h9 Or5p61 Or5w10 Orai3 P2ry10b P3h1 P4ha1 P4ha2 Palmd Pard6g Pate11 Pcdh18 Pcdh19 Pcdhb11 Pde8b Pdgfra Pdgfrb Penk Plod1 Pltp Pop1 Postn Pramel15
Prelp Prickle2 Prkg1 Prr30 Psmb11 Rab30 Rasa4 Rgs4 Rnd3 Rnf13 Rnf19a Ror1 Rrm2b Samd14 Scara5 Scube3 Selenbp1 Selenon Senp7 Septin10 Serpina3f Serpinb1a Serpine1 Sfrp4 Sh3kbp1
Slc22a15 Slc2a6 Slc41a2 Slc7a14 Slit3 Smoc1 Smo Snai2 Sos2 Sox4 Sprr2b Sptssb Ssbp2 STXBP3A Sulf1 Svep1 Sypl2 Tac2 Tagln Tbc1d12 Tbc1d8b Tcl1b4 Tek Tgfb2 Tgfb3
Thap2 Thbs1 Them5 Timp3 Tll1 Tmem176a Tmem176b Tmem256 Tmem35a Tomm5 Tpm1 Tpm2 Trim7 Trpv4 Tubb3 Tubg2 Usp18 Vim Vldlr Wfdc6a Wls Zc3h12c Zeb1 Zfp1000 Zfp189
Zfp551 Zfp641

Gene set: vitamin c DB00126 mouse GSE19379 sample 3513
Study: GSE19379
